# CPC017 A549 24H-dy131-10.0

Organism: Homo sapiens
Source: Enrichr library LINCS L1000 Chem Pert
Set type: genes differentially expressed after treatment with a drug or compound
Resource: https://clue.io/

Up-regulated or higher (41):
DDB2, NUBP2, ADGRE5, EAF2, PPP2R5D, DDR1, APOE, ATXN10, SIRT3, NR1H2, CD8B, EHD1, AKR1C1, HEMK1, CDK10, KCTD5, EIF1AX, CETN2, RTN3, BTBD3, CCDC81, ECEL1, CFLAR, NAP1L1, CD163,
GPAA1, BTBD7, GJB5, PCMT1, PRKCI, CNOT6, AGL, CIB2, FAM149B1, EFNB2, SYNE2, TCERG1, AOX1, EPHA3, XBP1, PSMB10

Down-regulated or lower (53):
- ACTB (actin beta)
- ATP5MJ (ATP synthase membrane subunit j)
- ANKRD27 (ankyrin repeat domain 27)
- MFNG (MFNG O-fucosylpeptide 3-beta-N-acetylglucosaminyltransferase)
- USP6NL (USP6 N-terminal like)
- DEGS1 (delta 4-desaturase, sphingolipid 1)
- ZC2HC1C (zinc finger C2HC-type containing 1C)
- ASB1 (ankyrin repeat and SOCS box containing 1)
- TMEM109 (transmembrane protein 109)
- SACK1E (scaffolding CK1 anchoring protein E)
- NFKBIE (NFKB inhibitor epsilon)
- OXCT1 (3-oxoacid CoA-transferase 1)
- HNRNPA3 (heterogeneous nuclear ribonucleoprotein A3)
- KAT8 (lysine acetyltransferase 8)
- TFDP1 (transcription factor Dp-1)
- AMPD2 (adenosine monophosphate deaminase 2)
- NTRK2 (neurotrophic receptor tyrosine kinase 2)
- AURKA (aurora kinase A)
- NALF2 (NALCN channel auxiliary factor 2)
- STAT5B (signal transducer and activator of transcription 5B)
- NENF (neudesin neurotrophic factor)
- ARMC8 (armadillo repeat containing 8)
- DCAKD (dephospho-CoA kinase domain containing)
- LAGE3 (L antigen family member 3)
- RREB1 (ras responsive element binding protein 1)
- MYL9 (myosin light chain 9)
- PSME2 (proteasome activator subunit 2)
- GPATCH3 (G-patch domain containing 3)
- LILRB3 (leukocyte immunoglobulin like receptor B3)
- DAXX (death domain associated protein)
- GM2A (ganglioside GM2 activator)
- EID1 (EP300 interacting inhibitor of differentiation 1)
- LSR (lipolysis stimulated lipoprotein receptor)
- NPEPL1 (aminopeptidase like 1)
- DUSP3 (dual specificity phosphatase 3)
- CD86 (CD86 molecule)
- CRISP3 (cysteine rich secretory protein 3)
- CES3 (carboxylesterase 3)
- PAFAH1B3 (platelet activating factor acetylhydrolase 1b catalytic subunit 3)
- RPA1 (replication protein A1)
- WASF3 (WASP family member 3)
- REEP4 (receptor accessory protein 4)
- H2AC8 (H2A clustered histone 8)
- PLEKHH3 (pleckstrin homology, MyTH4 and FERM domain containing H3)
- ATP6V0A1 (ATPase H+ transporting V0 subunit a1)
- GFI1B (growth factor independent 1B transcriptional repressor)
- PMP22 (peripheral myelin protein 22)
- FOLH1 (folate hydrolase 1)
- CDC16 (cell division cycle 16)
- CD47 (CD47 molecule)
- APPBP2 (amyloid beta precursor protein binding protein 2)
- ABCG1 (ATP binding cassette subfamily G member 1)
- NPBWR2 (neuropeptides B and W receptor 2)
